Organism: Homo sapiens
Source: Enrichr library LINCS L1000 Chem Pert
Set type: genes differentially expressed after treatment with a drug or compound
Resource: https://clue.io/

Up-regulated or higher (45):
CPD, ITGA6, ZNF821, KNG1, ALG12, IL27RA, PDGFRA, SMNDC1, ADA2, CCL25, HBB, PWP1, CACNB2, PPP1R14B, PTN, AKT1, PTK2B, CDKN2D, HTR5A, CHRM3, CSNK1A1, PAX4, ADH5, CDH3, CAPG,
CEP76, DMWD, HSD17B11, ATP2B1, TCERG1, ADCY2, CLEC4A, PLCE1, KIF5C, CYP51A1, ARIH1, NPHP4, PDIA5, NCKAP1, ENDOU, ENSA, SOX11, FAM149B1, ARHGAP33, HADH

Down-regulated or lower (35):
- PRUNE1 (prune exopolyphosphatase 1)
- NRG1 (neuregulin 1)
- PHGDH (phosphoglycerate dehydrogenase)
- ATP8B4 (ATPase phospholipid transporting 8B4 (putative))
- KCNJ16 (potassium inwardly rectifying channel subfamily J member 16)
- HROB (homologous recombination factor with OB-fold)
- EVL (Enah/Vasp-like)
- MELK (maternal embryonic leucine zipper kinase)
- SGF29 (SAGA complex associated factor 29)
- EHD1 (EH domain containing 1)
- APEH (acylaminoacyl-peptide hydrolase)
- HSPH1 (heat shock protein family H (Hsp110) member 1)
- B3GALT1 (beta-1,3-galactosyltransferase 1)
- NENF (neudesin neurotrophic factor)
- MSH6 (mutS homolog 6)
- SERPINA6 (serpin family A member 6)
- KDM4B (lysine demethylase 4B)
- EIF1AX (eukaryotic translation initiation factor 1A X-linked)
- ENOPH1 (enolase-phosphatase 1)
- ZNF586 (zinc finger protein 586)
- AOAH (acyloxyacyl hydrolase)
- PRLH (prolactin releasing hormone)
- PRKCI (protein kinase C iota)
- HUS1 (HUS1 checkpoint clamp component)
- ALDH3A2 (aldehyde dehydrogenase 3 family member A2)
- MTHFD2 (methylenetetrahydrofolate dehydrogenase (NADP+ dependent) 2, methenyltetrahydrofolate cyclohydrolase)
- ACAA1 (acetyl-CoA acyltransferase 1)
- DDX19A (DEAD-box helicase 19A)
- APPBP2 (amyloid beta precursor protein binding protein 2)
- BEX4 (brain expressed X-linked 4)
- TP53BP2 (tumor protein p53 binding protein 2)
- DR1 (down-regulator of transcription 1)
- RPN1 (ribophorin I)
- HDC (histidine decarboxylase)
- RRN3 (RNA polymerase I transcription factor RRN3)

Gene set: CPC013 A375 6H-BRD-K72451865-10.0
